# TFE3 SIRNA 8988T HUMAN GSE62077 CONSTRUCT1 RNASEQ UP

Organism: Homo sapiens
Source: ChEA3 benchmark signatures
Content: genes that go up after a single transcription factor is knocked out, knocked down or overexpressed (GEO study)

Genes (212):
ACTB, ADI1, ADM, AIDA, ALDOA, ANKRD52, ANXA1, AP2B1, ARF3, ATP11B, ATP1B1, ATP5F1A, B4GALT5, BANF1, BBX, BSG, CALD1, CALR, CALU, CAPZA1, CAV1, CAVIN1, CD46, CDK2AP1, CEP170,
CFL1, CIT, CLIC4, CLSTN1, CMTM6, CNOT1, COTL1, CTDSP2, CTNNB1, CYRIB, DDX18, DDX3X, DDX46, DHCR24, DHCR7, DNAJA1, DNAJB6, DNPEP, DYNC1LI2, ECE1, EIF2AK2, EIF3B, EIF4EBP2, EIF4G1, EIF4G2,
EIF5A, ENO1, ESYT2, EZR, FAM168B, FDFT1, FDPS, FURIN, GALNT2, GANAB, GARS1, GLG1, GNAI2, GPC1, GSN, H1-0, H3-3A, HMGCS1, HMGN2, HNRNPUL2, HSP90AA1, HSP90AB1, HSP90B1, HSPA13, HUWE1,
HYOU1, IGFBP4, INSIG1, ITGA3, ITGA6, ITGB1, ITGB4, ITM2B, ITPRID2, JPT1, KDM3A, KIF5B, KRT8, KTN1, LDHA, LDLR, LGALS1, LPCAT1, LPIN1, LRRC59, MAPKAP1, MBTPS1, MCFD2, MCL1, MET,
MKI67, MLEC, MRPS6, MSMO1, MSRB3, MT1E, MT2A, MYL6, NCEH1, NGRN, NPEPPS, NRAS, NSD2, NT5C2, NT5E, NUCLEOLIN, NUDT21, P4HA1, P4HB, PABPC1, PARVA, PCSK5, PDIA3, PDIA4, PFN1,
PGAM4, PGK1, PJA2, PKM, PLAU, PLEC, PLOD2, PLS3, POGLUT3, PPL, PPME1, PPP2R1B, PRDX1, PRR11, PRRC2B, PRRC2C, PSMA4, PTK2, PTMA, PTMS, PTPN14, PTPRF, QSOX1, RAB1B, RBFOX2,
RGS10, RNASE1, RNASE12, RNF145, RPL11, RPL34, RPL6, RPL7, RPL7A, RPS24, RPS27A, RPS3, RPS3A, RTN3, RTN4, S100A10, S100A11, S100A6, SCRN1, SEL1L, SEPTIN10, SERBP1, SERPINE1, SFXN1, SHC1,
SLC22A5, SLCO4A1, SPCS3, SPINT2, SQLE, SRPRA, STARD4, STMN1, TAPBP, TAX1BP3, TFPI, TGFBR3, TM4SF1, TMBIM6, TMEM123, TMEM43, TPI1, TPM1, TPM3, TPM4, TPT1, TRAM2, TRIM44, TUBA1A, TUBA1B,
TUBB3, TUBB6, TXNDC5, TXNIP, UBE2V1, UGCG, VCP, VIM, WDR1, WSB1, XRCC6, YBX1
